Organism: Homo sapiens
Source: Enrichr library LINCS L1000 Chem Pert Consensus Sigs
Set type: genes differentially expressed after treatment with a drug or compound
Resource: https://maayanlab.cloud/sigcom-lincs/#/Download

Up-regulated or higher (244):
RPS26, MAX, CNPY2, PSMC3, TNNC1, CD55, ZBTB18, PSAT1, RETREG1, CCR2, PMAIP1, MMP7, P4HB, HBB, RHOB, RAB11FIP1, MAGEA3, PIEZO1, PRKCB, MKNK2, BAZ2B, ADI1, KCNK3, CTBP2, BTG2,
SLK, CIRBP, CDK19, HOXC6, OAZ1, PSAP, FABP6, RAB25, IRS2, DIXDC1, CARHSP1, FOSB, TGM3, ADAMTS1, FGFR1, FAP, AKAP12, ATG101, HELLS, SPOCK1, DNAJC7, PLCL2, CRNN, NOVA1, RBM38,
UGP2, GRB14, ADRB2, RAD23B, CENPX, TLE5, MAGEB2, GANAB, BCR, SFRP1, PELI1, EEF1A2, NAGK, TYRO3, RUFY3, DCN, IGFBP2, ING1, ELP1, SLC1A1, MTF2, PDIA3, U2AF1, ARHGAP29, BIRC3,
EGR1, TCIM, TBC1D9, CDC20, GREB1, CCL20, BCL2L1, PCSK1, TSR3, ABCC5, SLC30A1, EHD3, AIDA, ISG20, C2CD2, MMP3, FGF2, TFF1, SYT1, HOXB6, CST3, MOB4, MAGEA6, NPY1R, TPD52L1,
SLC33A1, AMDHD2, PALMD, STAP2, PLCB1, TNFAIP6, MAOB, OSBPL8, TMT1A, RAP1GAP2, TJP2, DCLK1, BAD, ITIH5, ERP29, SPON2, PDK4, CD1E, PIK3R1, HSPA1A, CD99, RCAN1, LEF1, ID2, PRPF19,
NCK2, CASP10, COL14A1, CCNE2, MAPKAPK2, VCAN, GULP1, TACSTD2, FBXL5, PRRX1, NPTN, CYBA, ANKRD10, VPS13C, PLA2G2A, ANO1, HOXC10, CXCL2, PRKCZ, SIAH2, NUSAP1, SQOR, IL27RA, MAL, PPP3CA,
RHCG, NAAA, SORD, EPN2, TUBB2A, DAXX, AOX1, CDC45, EIF5A, CYB5R2, MYT1L, NOTCH2, NPTX2, NUDT4, CRISPLD2, FKBP5, HECA, SLC19A2, TBL1XR1, SLURP1, ENPEP, IL6ST, ZDHHC17, SNAP25, LRCH4,
IDE, PTGER3, SYNE2, PDLIM2, CALCA, PDAP1, FRY, SH3YL1, GCH1, PREPL, SERINC5, GPM6A, FGF13, CRYAB, CXCL5, NID1, NRN1, QPCT, MTCL1, CARMIL1, MT1G, CDC34, RNH1, CCNG2, LUM,
NLGN4X, EGR3, CLEC11A, SERPINA3, DST, SERPINA5, RAG1, FBN1, MME, HIRA, MGP, ASPN, LTB, USP7, MYBL1, AHNAK, MFAP3L, DYRK3, SLC39A6, HLA-DOB, GDE1, RRS1, ITPR1, MTCL2, CHRDL1,
MMP12, EPS8, ADH1B, NOD2, MCL1, PNN, PSME2, PDZK1IP1, IGFBP5, MKI67, PAPSS1, LAMA2, TAP1, CCN2, OGN, SCNN1A, MT1M, ZNF185, GRIA2

Down-regulated or lower (248):
SMC1A, TF, HSD17B2, KRT14, FBXO11, CEACAM6, OXA1L, CCDC68, AKR1B10, SERPINB1, BGN, SPINK1, SNRPD2, FOXF1, SPATA20, S100A2, PDLIM1, TSPAN4, MAN1C1, LDHA, SLC16A2, CDCA4, BEX3, LYPD1, CST7,
CRABP2, RPA3, SLA, PRKD3, DAB2, KCNN3, ABCC3, SAMSN1, C1QB, RGL1, CLC, F3, ADAMDEC1, TIMM22, AK4, PCK1, SST, HPGDS, MN1, ABHD6, SRGN, STC2, FST, AUTS2, DIPK1A,
PCNA, FERMT1, CYP51A1, ITGA8, NDRG1, SPINK2, COX7A2, IFI27, PCDH17, COL5A1, CCRL2, EFEMP1, PPT1, SLC25A13, APOC1, ALG8, FSTL1, PPP1R13B, FTH1, LGALS4, TCEAL4, OASL, TRIM29, SLC4A4, SNAI2,
DENND1B, MUC5AC, ITPKB, SKAP2, DAAM2, PSMD10, FCGBP, PHACTR1, RPS6KA3, EHD2, HNMT, AHR, HEG1, PTGER4, KRT23, SRC, ADGRF5, RHOBTB1, ALOX5AP, PSMF1, KRT5, CLCA1, ENG, ZNF395, SYNPO,
CPS1, ARNT2, HTRA1, CYP27A1, RUNX3, DNAAF5, CEMIP, EPHX1, ACP6, COL4A5, CYP3A7, CTSD, AVIL, ID3, MYLK, CXCL14, IFRD2, KPNA6, CD163, SELENBP1, ACOT9, TOX, COG7, TP53, KCNJ2,
MET, HOXD1, PRDX4, MKNK1, CYTL1, ASS1, SFN, DEFA4, PLCXD1, HLA-DQA1, LDOC1, S100A8, HSD17B6, CDC42BPA, TSPAN3, RTN2, THBS1, TNS3, CLCN4, COL4A6, PGF, C1GALT1, SUPV3L1, WASL, PLAT,
ITGB4, SKP1, PKM, COG2, C1QA, GJA1, CLEC2B, UQCRQ, USP9X, ACKR3, ACOX2, S100A9, CDH11, VSIG4, ADAM8, IFITM2, GLA, ACSL4, C3AR1, OLFML2A, TM4SF4, PNMA2, AOC1, HEATR1, MAPRE2,
A2M, INHBB, TUBA4A, PON3, HSD17B11, JAKMIP2, GABRE, SLC2A5, AHNAK2, MLLT3, CHEK2, ARHGEF12, PFKFB3, TFAP2A, WT1, GNAS, SMAD6, GFAP, KIF1A, SOX9, LOXL2, FABP1, HMGCS1, BCL3, JUP,
ITGB2, ANXA1, ACTA2, GOLGA8H, SLC25A15, ACTG2, PLS3, TMEM176A, AKR1B1, LIMCH1, KIF20A, PTPN7, CD69, SCML1, FGFR3, EFNB2, CHI3L1, SUMO3, RNASE1, SLCO2B1, CD14, DUSP2, PECR, KRT15, CYP3A4,
CXADR, DKK1, BCAM, PTPRK, POLR2L, CP, SDCBP, SLPI, MRPS30, HLTF, CDS2, SPRY1, MEST, BMP4, AKR7A2, LY6H, NES, GPX2, VWF, CRABP1, IMPA1, SLC7A11, MECOM

Gene list: SKF-91488
